Organism: Homo sapiens
Source: Harmonizome dataset LINCS L1000 CMAP Signatures of Differentially Expressed Genes for Small Molecules
Set type: small molecule perturbation
Association: gene-small molecule associations by differential expression of gene following small molecule perturbation
Measurement: gene expression by L1000 assay

Increased expression (50):
- 1060P11.3
- ABCA8 (ATP binding cassette subfamily A member 8)
- ABHD4 (abhydrolase domain containing 4, N-acyl phospholipase B)
- ACAA2 (acetyl-CoA acyltransferase 2)
- ADD3 (adducin 3)
- AKR1C1 (aldo-keto reductase family 1 member C1)
- ARG2 (arginase 2)
- AUTS2 (activator of transcription and developmental regulator AUTS2)
- CDKN1A (cyclin dependent kinase inhibitor 1A)
- CRLF1 (cytokine receptor like factor 1)
- CSGALNACT1 (chondroitin sulfate N-acetylgalactosaminyltransferase 1)
- CYTL1 (cytokine like 1)
- DCN (decorin)
- DDX3Y (DEAD-box helicase 3 Y-linked)
- DNAJB2 (DnaJ heat shock protein family (Hsp40) member B2)
- DSP (desmoplakin)
- EIF1AY (eukaryotic translation initiation factor 1A Y-linked)
- FOXO1 (forkhead box O1)
- GAS2 (growth arrest specific 2)
- GPX3 (glutathione peroxidase 3)
- HBP1 (HMG-box transcription factor 1)
- HMOX1 (heme oxygenase 1)
- IFITM1 (interferon induced transmembrane protein 1)
- IGF1 (insulin like growth factor 1)
- ITM2A (integral membrane protein 2A)
- JADE2 (jade family PHD finger 2)
- KDM3A (lysine demethylase 3A)
- KRT14 (keratin 14)
- LITAF (lipopolysaccharide induced TNF factor)
- NOTCH2NLA (notch 2 N-terminal like A)
- PDCD4 (programmed cell death 4)
- PDGFRA (platelet derived growth factor receptor alpha)
- PDLIM1 (PDZ and LIM domain 1)
- PIK3IP1 (phosphoinositide-3-kinase interacting protein 1)
- PNRC1 (proline rich nuclear receptor coactivator 1)
- PSD3 (pleckstrin and Sec7 domain containing 3)
- PTGIS (prostaglandin I2 synthase)
- SEMA3C (semaphorin 3C)
- SERPINE2 (serpin family E member 2)
- SESN1 (sestrin 1)
- SOX4 (SRY-box transcription factor 4)
- STX1A (syntaxin 1A)
- TFPI (tissue factor pathway inhibitor)
- TGIF1 (TGFB induced factor homeobox 1)
- TLK1 (tousled like kinase 1)
- TSC22D3 (TSC22 domain family member 3)
- TUBA4A (tubulin alpha 4a)
- VLDLR (very low density lipoprotein receptor)
- WEE1 (WEE1 G2 checkpoint kinase)
- XYLT1 (xylosyltransferase 1)

Decreased expression (69):
AGTR1, ALDH1A1, ALDH1A2, ALDH3A1, APOLD1, ARHGAP29, ARHGDIB, ASRGL1, C1orf115, C3, CA2, CCL2, CCND3, CD36, CD93, CDC25A, CDH5, CXCL1, CXCL5, CYP4B1, DDIT4, DUSP14, EDN1, FABP7, FADS1,
FEZ2, FIS1, FUT4, G6PD, GREM1, HHEX, HMGCS1, HPGD, HSPA1A, KRT19, LEF1, MAGEA3, MAGEA6, MAPKAPK5, MAT2A, MNDA, MTCL1, MX1, NOP16, NR2F2, NRCAM, PCP4, PDLIM5, PDZK1IP1, PECAM1,
PI3, PODXL, RRS1, RTN1, S100A8, SCD, SCGB2A2, SERPINB2, SLC7A11, SOX11, SQLE, SRSF1, SSX1, TACSTD2, TMEM47, TNFAIP2, TUBB2A, VWF, WWC1

Gene set: BRD-K42918627_GSK-2126458_HS578T_3_h_1.11_um
